Organism: Homo sapiens
Source: Harmonizome dataset NIBR DRUG-seq U2OS MoA Box Gene Expression Profiles
Set type: drug perturbation
Association: gene-drug perturbation associations by differential expression of gene following drug perturbation
Measurement: gene expression by RNA-seq

Increased expression (7):
SNRPD2, LTA, RPL23, FDPS, RPL35, RPL31, SH3D19

Decreased expression (2):
- AEBP1 (AE binding protein 1)
- STXBP2 (syntaxin binding protein 2)

Gene set: AE-52-NW93_1uM
Dose=1uM, Lly-507, SMYD2 / KMT3C;SMYD2 gene inhibitor targeting SMYD2 (Novartis, 91623361)
Link: https://pubchem.ncbi.nlm.nih.gov/compound/91623361
